Organism: Homo sapiens
Source: Harmonizome dataset Tahoe Therapeutics Tahoe 100M Perturbation Atlas
Set type: drug perturbation
Association: gene-drug perturbation associations by differential expression of gene following drug perturbation
Measurement: gene expression by RNA-seq

Increased expression (100):
PDE10A, NALF1, SNAP25, SMOC1, SGIP1, SMYD3, FGF14, RIT2, GPC6, NRG1, ADARB2, RIMS2, NR3C1, SNTG1, MYCBP2, TENT5A, CPE, PELI2, KCND2, VGF, GRIK1, FNDC3A, PLCB1, AOPEP, CACNA2D1,
STXBP5, CACNA1D, EFNA5, DIP2C, SIK3, KLHL29, CAMTA1, KCTD8, SIK2, NBEA, HUWE1, ZFHX3, LINGO2, ZBTB20, NKAIN2, PSME4, AP1S3, PDE4D, PRKD1, COL22A1, ARB2A, EXT1, ANKH, EYA2, MAP7,
PCBP3, NAV1, GAREM1, CNKSR3, TOX, ADGRL3, INHBA, ST18, MED13L, DOCK5, RORA, ESRRG, PITPNC1, CHST11, NOVA1, DTNA, KIF26B, HNRNPC, FAT1, MPRIP, DGKB, TBC1D22A, GNG4, EIF3H, BIRC6,
FAF1, RPTOR, IGFBP2, AVL9, ASIC2, AUTS2, KCNMB3, EPHA6, LSAMP, HIVEP2, CDK13, JMJD1C, PTK2, PTCHD4, TUSC3, UGGT2, CHST8, BRAF, LCOR, CACNA1A, ASPH, FNIP1, RALYL, VPS13B, MACF1

Decreased expression (100):
HSP90AA1, PTMA, TOP2A, HSP90AB1, TENM1, PEG10, HSPD1, ENO1, NAMPT, GAPDH, HSP90B1, FTL, MT2A, CENPF, PLOD2, FAM162A, FOS, PGK1, HSPA5, ERO1A, PKM, DNAH5, ELL2, NUCKS1, SINHCAF,
RPS6, ARL6IP1, RTN4, CALCA, KTN1, NT5C3A, FAM13A, RPL37A, RPS8, ERRFI1, ZNF292, CA8, RPS19, WDR45B, TRIO, RPS3, SF3B2, ACTG1, CALM2, RPL8, NTS, P4HA1, ACTR2, PABPC1, TPM4,
HSPH1, ARID4B, WSB1, MT1X, UBB, HNRNPR, BHLHE40, PGAP1, TUBB4B, ZBTB16, TAX1BP1, SOD2, NUF2, JUN, SEPTIN7, CCT5, DLGAP5, NPAS3, SUPT16H, RPL19, YBX1, RPLP1, HNRNPU, LDHA, SRP72,
TUBA1B, CEMIP, CKAP5, TPX2, RPS27, HMGN2, PFKFB4, RPL7, STMN1, ANP32E, NFKBIZ, TKT, EGLN1, SCD, TPD52, YWHAB, HMGB1, PDIA3, IDH2, RPS5, FOSB, TNFAIP3, F2RL3, ELF3, ATP1B3

Gene set: Citalopram (hydrobromide)_SHP-77
Citalopram (hydrobromide) perturbation in SHP-77 cell line (Tahoe Therapeutics)
